Organism: Homo sapiens
Source: Harmonizome dataset LINCS L1000 CMAP CRISPR Knockout Consensus Signatures
Set type: gene perturbation
Association: gene-gene associations by differential expression of gene A following perturbation of gene B
Measurement: gene expression by L1000 assay

Increased expression (249):
SSBP2, RRS1, HBB, CLDN10, LCN2, S100A9, S100A8, CXCL8, GUCY2C, CSTA, HS2ST1, KYNU, PLIN3, DLK1, CFI, CSRP3, GCA, MAL, SLPI, RPS4Y1, SORL1, EIF5A, STEAP1, PROM1, RAD23B,
ASH2L, CALB1, ARID4A, CTSS, SERPINE2, CD59, SH3YL1, PRPF4, IGFBP2, SELENOT, MAGEA3, B3GNT2, PEX2, RSL1D1, DHRS3, GATM, BCL2A1, PITX3, LMNB1, AK4, DLST, TPM4, PLPBP, LMO2, CD200,
TREM1, IKBKE, JPT2, TPBG, ERAP2, GLIPR1, CXCL5, RCAN1, ATP6V1D, EVI2A, DNMT3A, CHEK2, FXYD3, MDK, MPO, KRT13, RARRES1, DOK5, GLDC, COG7, SPRR3, TACSTD2, HILPDA, WFDC2, ATP6V1H,
MDFIC, KRT19, PTPRZ1, FJX1, MEF2C, SLC15A2, DAZAP2, TXNDC9, MYBPC1, MRPL19, NDUFB5, MMD, PI3, ERLIN2, CNR1, FOXG1, EIF1AY, FLI1, PLEKHF2, NREP, SELL, SRPX2, TMT1A, DNAJC7, NQO1,
KRCC1, LTBP1, GAPDH, TRMT2B, TRAM1, STAT3, PPBP, PHACTR1, CAPRIN1, BCL11A, CARHSP1, C7, IDH2, BCAT1, RRAGD, PNO1, PADI2, MB, PRKAR2B, AZIN1, MUC16, TFRC, PUF60, LY96, QRSL1,
SNCAIP, TFPI, SERPINA3, TCF21, FOXL2, UGP2, NAT1, ADSL, KRT23, RBBP4, LSM1, ATG5, ALDH5A1, NDP, MAX, GPM6B, DEPTOR, GABRP, SLN, ZSCAN18, COG5, EAF2, PRKCQ, GJA1, IL15,
PEA15, ZDHHC6, CD9, F2RL1, ERP44, TMEM47, NRIP3, EIF3I, LY75, PIP5K1A, PIR, UQCRC2, ATF3, CASP4, COLEC11, IL2RG, HBD, RAB11FIP1, PDIA3, S100P, ADD3, ADH5, IL1R1, ARPP19, TMOD1,
RMDN1, MED6, MAP2K6, CDC42, C1QBP, LAPTM5, HSDL2, ZNF586, LTF, EFEMP1, CLDN7, IL1R2, TLR5, FAR2, RMND1, ALCAM, CHI3L1, EBAG9, FKBP5, MED28, ZFAND1, SCGB2A1, TNFAIP3, KLHDC8A, TDP1,
PLP1, AP1S1, RESF1, ALDH1A3, S100A12, ADA, TCEA1, CPM, TSPAN6, ANXA1, PRKRA, IL10RB, TMEM38B, HDAC9, GOLGA7, DHRS9, COMMD10, CRIPT, PEG3, SCRG1, SLC35A5, CDC20, FABP7, DDX11, CASP1,
NRN1, PLGRKT, CDKAL1, HSPA8, NUP37, SCG5, PHLDA1, RPP40, HSD11B1, ENC1, ZNF274, MRPL17, NUDT9, DCK, MED7, HSPD1, TSC22D1, PRKAG1, ACADM, TBC1D15, WNT5A, CD52, ERGIC2, TOMM20

Decreased expression (249):
GNAS, NFATC3, XIC, TPSAB1, TIMP3, RGS5, IFI27, DYNLL1, BASP1, LSM5, TXLNA, MXRA7, FIS1, KRT14, MXRA5, CCNA2, PLXND1, SNX7, STK26, SMAD7, CCL19, ADGRF5, BMP2, TMEM176B, PILRB,
EPB41L3, PTN, DEGS1, NCOR2, ARHGAP29, CXCL14, AMOTL2, ACSL1, PGAM1, PXDC1, FSTL1, ASPN, TSPAN4, TRIO, SMC1A, APOLD1, SMARCC2, TBX3, TTC39A, MET, TAX1BP3, FABP4, BEX1, LYST, LPCAT1,
GOLGA8H, FAM50A, FKBP11, LOXL1, PAN2, PPARG, SIDT2, ZDHHC11, TNS3, TENT5A, SKIC2, TCTA, PKD1P1, IRAK1, S100A10, COMP, KLF4, CTSK, SEMA5A, ZBTB20, GNA11, PLCB3, PGF, TBCD, IFI44L,
RBPMS, TGFBI, KDR, FBLN2, ID1, SLC25A1, MMP1, CXCL13, MX1, HIP1R, RNF128, SLC39A14, CCL4, FARP1, MLPH, MGLL, IRS2, VWF, ZC3HAV1, ARAP1, HSPB8, PMP22, CDK5RAP3, FASN, SETD5,
UBR4, DSP, TRPM4, SYCP2, INPP4B, ADH1B, C1QA, MARCKS, PLK2, SPATA20, SH3BP4, BAZ2A, ST3GAL5, EIF3B, DNAJB2, ZNF512B, MYH9, TFF1, ARHGAP44, ISG15, SETBP1, NPIPA1, ATP6V0E2, SFTPB, GNG11,
SIGLEC1, DPT, LIMCH1, AKAP8, FHIP2B, ZZEF1, TNFRSF10B, MYO1B, ACTN4, PRKD2, MICAL1, RASA4, CCN3, DKFZP586I1420, KPNB1, FBLN1, IGF2R, STK39, KRT17, GALNT11, FMOD, HELZ, BCAT2, ENAH, DAB2,
ADIRF, ENPP2, AP3D1, PLEKHM1, AZGP1, L1CAM, CAV1, NKG7, NAPA, MED13, SOX11, MTA1, IMPDH1, CIT, SNRNP70, ANGPTL2, KIF5B, SIK1, COL9A2, ARHGEF10, ABCB1, SPOCK1, NSUN5P1, COL16A1, SNRNP200,
CXCL9, SEMA6A, RBPJ, PTGER4, EGFL6, DYNC2H1, TGM2, ATP9A, SNAI2, INHBB, PLD3, IGHMBP2, EML3, PNISR, DAAM2, PER3, TM9SF3, VAMP1, YBX1, PLXNB1, GPX3, SOX9, LAMB1, MAF, APOD,
AKT1, RGS16, GOLGA8A, FAXDC2, IRS1, LGR4, LAMA5, RPRD2, RBBP6, PRPF3, REEP1, MAP4K5, HSPA1A, SDC3, A2M, PLIN1, IVD, NXN, SLCO4A1, SCGB2A2, PI4KB, AKAP9, CSAD, TACC2, JAG1,
RET, COL4A2, PIEZO1, KIAA0930, TBC1D16, MICALL2, COL5A1, ACKR1, EPS8L2, SEMA3C, ADAR, DROSHA, TIMM13, DDAH1, SUGP2, RBCK1, EIF4H, KMT2B, DUSP7, EDNRA, GATA2, FHL1, MIR22HG, REPIN1

Gene set: PTHLH
parathyroid hormone-like hormone. The protein encoded by this gene is a member of the parathyroid hormone family. This hormone, via its receptor, PTHR1, regulates endochondral bone development and epithelial-mesenchymal interactions during the formation of the mammary glands and teeth. It is responsible for most cases of humoral hypercalcemia of malignancy, and mutations in this gene are associated with brachydactyly type E2 (BDE2). Alternatively spliced transcript variants have been found for this gene. There is also evidence for alternative translation initiation from non-AUG (CUG and GUG) start sites, downstream of the initiator AUG codon, resulting in nuclear forms of this hormone. [provided by RefSeq, Nov 2013] (NCBI Entrez Gene Database, 5744)
Link: https://ncbi.nlm.nih.gov/gene/5744
